# CPC002 VCAP 6H-ly 225910-10.0

Organism: Homo sapiens
Source: Enrichr library LINCS L1000 Chem Pert
Set type: genes differentially expressed after treatment with a drug or compound
Resource: https://clue.io/

Up-regulated or higher (43):
- ACTC1 (actin alpha cardiac muscle 1)
- ALG12 (ALG12 alpha-1,6-mannosyltransferase)
- AP3S2 (adaptor related protein complex 3 subunit sigma 2)
- APOB (apolipoprotein B)
- ARHGAP35 (Rho GTPase activating protein 35)
- ASMT (acetylserotonin O-methyltransferase)
- ATXN7L1 (ataxin 7 like 1)
- AURKAIP1 (aurora kinase A interacting protein 1)
- AZI2 (5-azacytidine induced 2)
- BABAM2 (BRISC and BRCA1 A complex member 2)
- BACE2 (beta-secretase 2)
- BAX (BCL2 associated X, apoptosis regulator)
- BCAT1 (branched chain amino acid transaminase 1)
- BFAR (bifunctional apoptosis regulator)
- C2CD2 (C2 calcium dependent domain containing 2)
- CACFD1 (calcium channel flower domain containing 1)
- CASP10 (caspase 10)
- CENPM (centromere protein M)
- CGGBP1 (CGG triplet repeat binding protein 1)
- CRBN (cereblon)
- CREB1 (cAMP responsive element binding protein 1)
- DBR1 (debranching RNA lariats 1)
- DDX27 (DEAD-box helicase 27)
- DNAH3 (dynein axonemal heavy chain 3)
- EDNRB (endothelin receptor type B)
- EEF1G (eukaryotic translation elongation factor 1 gamma)
- EPHA3 (EPH receptor A3)
- ERAP1 (endoplasmic reticulum aminopeptidase 1)
- ETHE1 (ETHE1 persulfide dioxygenase)
- GCAT (glycine C-acetyltransferase)
- HADHB (hydroxyacyl-CoA dehydrogenase trifunctional multienzyme complex subunit beta)
- HEMK1 (HemK methyltransferase 1, mitochondrial release factors N(5)-glutamine)
- INPP1 (inositol polyphosphate-1-phosphatase)
- KCNJ14 (potassium inwardly rectifying channel subfamily J member 14)
- MOG (myelin oligodendrocyte glycoprotein)
- NUP210 (nucleoporin 210)
- P2RY13 (purinergic receptor P2Y13)
- PAFAH1B1 (platelet activating factor acetylhydrolase 1b regulatory subunit 1)
- RETREG2 (reticulophagy regulator family member 2)
- SMARCA4 (SWI/SNF related BAF chromatin remodeling complex subunit ATPase 4)
- UTP25 (UTP25 small subunit processome component)
- ZNHIT1 (zinc finger HIT-type containing 1)
- ZRSR2 (zinc finger CCCH-type, RNA binding motif and serine/arginine rich 2)

Down-regulated or lower (53):
- ADGRE5 (adhesion G protein-coupled receptor E5)
- AGL (amylo-alpha-1,6-glucosidase and 4-alpha-glucanotransferase)
- ANKRA2 (ankyrin repeat family A member 2)
- ASPH (aspartate beta-hydroxylase)
- BNIP3 (BCL2 interacting protein 3)
- CALU (calumenin)
- CBFA2T2 (CBFA2/RUNX1 partner transcriptional co-repressor 2)
- CHRNA3 (cholinergic receptor nicotinic alpha 3 subunit)
- CLIP1 (CAP-Gly domain containing linker protein 1)
- CLTA (clathrin light chain A)
- CNOT6 (CCR4-NOT transcription complex subunit 6)
- COL4A3 (collagen type IV alpha 3 chain)
- CRB1 (crumbs cell polarity complex component 1)
- CRIPT (CXXC repeat containing interactor of PDZ3 domain)
- CUL9 (cullin 9)
- DSG2 (desmoglein 2)
- EAF2 (ELL associated factor 2)
- ENSA (endosulfine alpha)
- EPB41L1 (erythrocyte membrane protein band 4.1 like 1)
- ERLIN1 (ER lipid raft associated 1)
- ETF1 (eukaryotic translation termination factor 1)
- IL22RA1 (interleukin 22 receptor subunit alpha 1)
- INF2 (inverted formin 2)
- ITGB3 (integrin subunit beta 3)
- ITGB3BP (integrin subunit beta 3 binding protein)
- KAZN (kazrin, periplakin interacting protein)
- KCND3 (potassium voltage-gated channel subfamily D member 3)
- KNG1 (kininogen 1)
- L1CAM (L1 cell adhesion molecule)
- MARS1 (methionyl-tRNA synthetase 1)
- MIA2 (MIA SH3 domain ER export factor 2)
- NAXD (NAD(P)HX dehydratase)
- NEU2 (neuraminidase 2)
- NOTCH1 (notch receptor 1)
- NOX4 (NADPH oxidase 4)
- NPM1 (nucleophosmin 1)
- NQO2 (N-ribosyldihydronicotinamide:quinone dehydrogenase 2)
- NR4A2 (nuclear receptor subfamily 4 group A member 2)
- NUDT21 (nudix hydrolase 21)
- OR10J1 (olfactory receptor family 10 subfamily J member 1)
- PTMA (prothymosin alpha)
- PTPRC (protein tyrosine phosphatase receptor type C)
- RADX (RPA1 related single stranded DNA binding protein, X-linked)
- RGS9 (regulator of G protein signaling 9)
- SLC19A4P (solute carrier family 19 member 4, pseudogene)
- TBC1D1 (TBC1 domain family member 1)
- TMEM161A (transmembrane protein 161A)
- TXNRD1 (thioredoxin reductase 1)
- ZNF821 (zinc finger protein 821)
- ZNF83 (zinc finger protein 83)
- ZSCAN18 (zinc finger and SCAN domain containing 18)
- ZWILCH (zwilch kinetochore protein)
- ZXDC (ZXD family zinc finger C)
